Organism: Homo sapiens
Source: Harmonizome dataset Tahoe Therapeutics Tahoe 100M Perturbation Atlas
Set type: drug perturbation
Association: gene-drug perturbation associations by differential expression of gene following drug perturbation
Measurement: gene expression by RNA-seq

Increased expression (100):
BIRC3 HSP90B1 MBNL2 SQSTM1 ERRFI1 ZMYND8 MAP4K4 DST NAMPT RIGI PHF20 ANXA1 ELL2 ABL2 ANKRD28 RERE SOD2 CDC42BPA PMAIP1 ZBTB38 SYNE2 TXNIP MYO9A SLC38A2 DDX5
RPS6KC1 DYNC2I1 TPT1 LOC112694756 TRIO GLS2 ZNFX1 IER3 LRBA LAMB1 TCF12 UBC SP100 NPAS2 CCND3 CCND1 ATP2B1 PDE4D ATP1B3 P4HA1 MPP2 EZR LRRFIP1 REV3L FKBP5
ITPRID2 UBE2H ASPH BZW1 PRKD1 ACSL3 MGLL SVIL GALNT2 EXT1 EXOC4 FGD4 CHIC2 ASAP2 TRIM56 MMAB PPP3R1 RBM27 NPLOC4 NEDD4 LDHA IMMP2L TMEM41B R3HDM2 JUN
ADAMTS6 NPTN EFNA5 ATRN EIF4G1 BMPR2 PATJ TMEM245 EIF1 MYO1B IGF2BP2 CALCOCO1 PCBP3 COPA DCBLD2 ITSN1 TSPAN5 WDFY2 TIPARP ZBTB16 AGTPBP1 EIF2AK3 GARS1 PROS1 EGFR

Decreased expression (100):
- FNDC3B (fibronectin type III domain containing 3B)
- VIM (vimentin)
- IGFBP3 (insulin like growth factor binding protein 3)
- GAPDH (glyceraldehyde-3-phosphate dehydrogenase)
- TAS2R14 (taste 2 receptor member 14)
- GOLGA4 (golgin A4)
- SERPINE2 (serpin family E member 2)
- UACA (uveal autoantigen with coiled-coil domains and ankyrin repeats)
- TMSB10 (thymosin beta 10)
- APLP2 (amyloid beta precursor like protein 2)
- PBX3 (PBX homeobox 3)
- PLOD2 (procollagen-lysine,2-oxoglutarate 5-dioxygenase 2)
- SAMD4A (sterile alpha motif domain containing 4A)
- RAD51B (RAD51 paralog B)
- NKTR (natural killer cell triggering receptor)
- SDCCAG8 (SHH signaling and ciliogenesis regulator SDCCAG8)
- FMNL2 (formin like 2)
- FLNB (filamin B)
- SMYD3 (SET and MYND domain containing 3)
- DNER (delta/notch like EGF repeat containing)
- HNRNPA2B1 (heterogeneous nuclear ribonucleoprotein A2/B1)
- YAP1 (Yes1 associated transcriptional regulator)
- MPRIP (myosin phosphatase Rho interacting protein)
- PICALM (phosphatidylinositol binding clathrin assembly protein)
- FNIP1 (folliculin interacting protein 1)
- PRRC2C (proline rich coiled-coil 2C)
- RIN2 (Ras and Rab interactor 2)
- TPX2 (TPX2 microtubule nucleation factor)
- PCCA (propionyl-CoA carboxylase subunit alpha)
- KCNMA1 (potassium calcium-activated channel subfamily M alpha 1)
- CDH4 (cadherin 4)
- APOLD1 (apolipoprotein L domain containing 1)
- POLR2A (RNA polymerase II subunit A)
- CEMIP2 (cell migration inducing hyaluronidase 2)
- MON2 (MON2 regulator of endosome-to-Golgi trafficking)
- ANKRD11 (ankyrin repeat domain 11)
- GSK3B (glycogen synthase kinase 3 beta)
- RPL23 (ribosomal protein L23)
- PKM (pyruvate kinase M1/2)
- RPL12 (ribosomal protein L12)
- TOP2A (DNA topoisomerase II alpha)
- PALM2AKAP2 (PALM2 and AKAP2 fusion)
- PTMA (prothymosin alpha)
- RALY (RALY heterogeneous nuclear ribonucleoprotein)
- SS18 (SS18 subunit of BAF chromatin remodeling complex)
- ATXN2 (ataxin 2)
- MRE11 (MRE11 double strand break repair nuclease)
- PHLDB2 (pleckstrin homology like domain family B member 2)
- NIPBL (NIPBL cohesin loading factor)
- PITPNC1 (phosphatidylinositol transfer protein cytoplasmic 1)
- CALM1 (calmodulin 1)
- PCED1B (PC-esterase domain containing 1B)
- EIF3A (eukaryotic translation initiation factor 3 subunit A)
- DTNA (dystrobrevin alpha)
- LAMA5 (laminin subunit alpha 5)
- CBFA2T2 (CBFA2/RUNX1 partner transcriptional co-repressor 2)
- DDX46 (DEAD-box helicase 46)
- ANLN (anillin, actin binding protein)
- SETD5 (SET domain containing 5)
- LCORL (ligand dependent nuclear receptor corepressor like)
- PCBP2 (poly(rC) binding protein 2)
- ERO1A (endoplasmic reticulum oxidoreductase 1 alpha)
- NAP1L1 (nucleosome assembly protein 1 like 1)
- ARHGAP26 (Rho GTPase activating protein 26)
- ILF3 (interleukin enhancer binding factor 3)
- NDRG1 (N-myc downstream regulated 1)
- COL5A1 (collagen type V alpha 1 chain)
- KIF5B (kinesin family member 5B)
- RDX (radixin)
- HYCC1 (hyccin PI4KA lipid kinase complex subunit 1)
- FAF2 (Fas associated factor family member 2)
- NFAT5 (nuclear factor of activated T cells 5)
- CDK19 (cyclin dependent kinase 19)
- POTEF (POTE ankyrin domain family member F)
- EIF4A1 (eukaryotic translation initiation factor 4A1)
- KDM5A (lysine demethylase 5A)
- BIRC6 (baculoviral IAP repeat containing 6)
- CENPF (centromere protein F)
- SEPTIN2 (septin 2)
- DOCK4 (dedicator of cytokinesis 4)
- DDX17 (DEAD-box helicase 17)
- TRIM44 (TRIM family member 44)
- DPYD (dihydropyrimidine dehydrogenase)
- ADNP (activity dependent neuroprotector homeobox)
- ZBTB1 (zinc finger and BTB domain containing 1)
- MATR3 (matrin 3)
- RPS6KA2 (ribosomal protein S6 kinase A2)
- TSC22D2 (TSC22 domain family member 2)
- MEF2A (myocyte enhancer factor 2A)
- ARIH1 (ariadne RBR E3 ubiquitin protein ligase 1)
- TRA2B (transformer 2 beta homolog)
- EPC1 (enhancer of polycomb 1)
- HDAC9 (histone deacetylase 9)
- SCFD1 (sec1 family domain containing 1)
- RSRC2 (arginine and serine rich coiled-coil 2)
- ARHGAP21 (Rho GTPase activating protein 21)
- AFF4 (ALF transcription elongation factor 4)
- ANKRD17 (ankyrin repeat domain 17)
- H3-3B (H3.3 histone B)
- SDC4 (syndecan 4)

Gene list: Bimatoprost_SW 1271
Bimatoprost perturbation in SW 1271 cell line (Tahoe Therapeutics)
